Organism: Homo sapiens
Source: Harmonizome dataset CMAP Signatures of Differentially Expressed Genes for Small Molecules
Set type: small molecule perturbation
Association: gene-small molecule associations by differential expression of gene following small molecule perturbation
Measurement: gene expression by microarray

Increased expression (98):
- ABAT (4-aminobutyrate aminotransferase)
- ADAM28 (ADAM metallopeptidase domain 28)
- AKAP5 (A-kinase anchoring protein 5)
- AKR1C4 (aldo-keto reductase family 1 member C4)
- ALDH3B1 (aldehyde dehydrogenase 3 family member B1)
- ALOX5AP (arachidonate 5-lipoxygenase activating protein)
- ARVCF (ARVCF delta catenin family member)
- ATF5 (activating transcription factor 5)
- ATF6B (activating transcription factor 6 beta)
- ATXN7L1 (ataxin 7 like 1)
- BAZ2A (bromodomain adjacent to zinc finger domain 2A)
- C2orf72 (chromosome 2 open reading frame 72)
- CA5B (carbonic anhydrase 5B)
- CADM3 (cell adhesion molecule 3)
- CALB2 (calbindin 2)
- CBFA2T3 (CBFA2/RUNX1 partner transcriptional co-repressor 3)
- CD33 (CD33 molecule)
- CEACAM7 (CEA cell adhesion molecule 7)
- CEP41 (centrosomal protein 41)
- CIC (capicua transcriptional repressor)
- CLSTN3 (calsyntenin 3)
- CNTFR (ciliary neurotrophic factor receptor)
- COPG2IT1 (COPG2 imprinted transcript 1)
- CST1 (cystatin SN)
- CTSS (cathepsin S)
- CYP2E1 (cytochrome P450 family 2 subfamily E member 1)
- DDR1-DT (DDR1 divergent transcript)
- DHRS12 (dehydrogenase/reductase 12)
- DIAPH2-AS1 (DIAPH2 antisense RNA 1)
- DOK5 (docking protein 5)
- DPP4 (dipeptidyl peptidase 4)
- DTX2P1-UPK3BP1-PMS2P11 (DTX2P1-UPK3BP1-PMS2P11 readthrough, transcribed pseudogene)
- EGR1 (early growth response 1)
- ETNK2 (ethanolamine kinase 2)
- FASTKD4 (FASTK mitochondrial RNA regulator 4)
- FEZ1 (fasciculation and elongation protein zeta 1)
- FN1 (fibronectin 1)
- GGA2 (golgi associated, gamma adaptin ear containing, ARF binding protein 2)
- GHRHR (growth hormone releasing hormone receptor)
- GP6 (glycoprotein VI platelet)
- GPR68 (G protein-coupled receptor 68)
- GSK3A (glycogen synthase kinase 3 alpha)
- HABP4 (hyaluronan binding protein 4)
- HIPK3 (homeodomain interacting protein kinase 3)
- HIRA (histone cell cycle regulator)
- HOXD10 (homeobox D10)
- HSF1 (heat shock transcription factor 1)
- ICOSLG (inducible T cell costimulator ligand)
- IHH (Indian hedgehog signaling molecule)
- IL12A (interleukin 12A)
- IL32 (interleukin 32)
- KCNE1 (potassium voltage-gated channel subfamily E regulatory subunit 1)
- KCTD14 (potassium channel tetramerization domain containing 14)
- KDELR3 (KDEL endoplasmic reticulum protein retention receptor 3)
- KLF13 (KLF transcription factor 13)
- LGALS8 (galectin 8)
- LRCH1 (leucine rich repeats and calponin homology domain containing 1)
- LUM (lumican)
- MAGEA12 (MAGE family member A12)
- MAGEA5P (MAGE family member A5, pseudogene)
- MEFV (MEFV innate immunity regulator, pyrin)
- MNDA (myeloid cell nuclear differentiation antigen)
- MOBP (myelin associated oligodendrocyte basic protein)
- MYBPC3 (myosin binding protein C3)
- MYO1A (myosin IA)
- NLRP3 (NLR family pyrin domain containing 3)
- NPR1 (natriuretic peptide receptor 1)
- NRF1 (nuclear respiratory factor 1)
- NRXN3 (neurexin 3)
- NTRK3 (neurotrophic receptor tyrosine kinase 3)
- OAZ3 (ornithine decarboxylase antizyme 3)
- PDE10A (phosphodiesterase 10A)
- PECAM1 (platelet and endothelial cell adhesion molecule 1)
- PIK3IP1 (phosphoinositide-3-kinase interacting protein 1)
- PLA2G6 (phospholipase A2 group VI)
- PLAAT2 (phospholipase A and acyltransferase 2)
- PLCD1 (phospholipase C delta 1)
- PLD1 (phospholipase D1)
- PLXNA2 (plexin A2)
- PPP1R3D (protein phosphatase 1 regulatory subunit 3D)
- PTP4A3 (protein tyrosine phosphatase 4A3)
- RFPL2 (ret finger protein like 2)
- RHCE (Rh blood group CcEe antigens)
- SGSM3 (small G protein signaling modulator 3)
- SLC12A4 (solute carrier family 12 member 4)
- SLC44A1 (solute carrier family 44 member 1)
- SLFN12 (schlafen family member 12)
- SMAD4 (SMAD family member 4)
- SPACA9 (sperm acrosome associated 9)
- SRPX2 (sushi repeat containing protein X-linked 2)
- SRSF7 (serine and arginine rich splicing factor 7)
- SULF1 (sulfatase 1)
- TLX2 (T cell leukemia homeobox 2)
- TLX3 (T cell leukemia homeobox 3)
- USP20 (ubiquitin specific peptidase 20)
- ZNF287 (zinc finger protein 287)
- ZNF334 (zinc finger protein 334)
- ZNF639 (zinc finger protein 639)

Decreased expression (98):
H2AC18, PMCHL1, EFNB1, ZNF528, GNL3LP1, MRNIP, SLC6A9, MYL5, CDIP1, WDR33, DDN, CPLANE1, GPATCH2L, MCTP2, MYO1F, TAB1, SH3GLB2, ZNF358, TUBA3C, GUCY1A2, LMO2, PPL, MN1, CRYBA2, STAG3,
HDAC7, PLEKHG6, SMPDL3B, CD68, OBSCN, CLIP4, MNMIP1, FBXL15, MICAL1, PIM2, GRM4, ZSCAN31, ONECUT2, TINAGL1, IRAK4, MUM1, PARD6A, GMEB1, PRSS53, PLAG1, SCUBE3, SLC16A6, NBEAL2, TTLL1, EHD3,
GJA9, ZNF268, SLAMF7, TRMT9B, NTSR1, PRR4, TNFSF12, FAM53B, NKX3-2, MAST3, CLUHP3, SSTR4, CHRM3, OR2F1, TH, BFSP1, ABHD8, NAALAD2, CNGB3, MACF1, CBX8, RUNX1-IT1, LIN7B, LNPEP, DNAH7,
KCTD20, CNNM1, MFGE8, PHC1, FKBP1B, TSKU, POMT2, AXIN1, NUDT6, RAB3IL1, CIDEB, BDKRB1, KRT86, SAYSD1, DNM3, SLC25A21, PLD3, TUT1, SULT1B1, TESPA1, SARS2, MAPK12, NLGN1

Gene set: troleandomycin-3985
